Set: LJP005 BT20 24H-BYL719-10
Species: Homo sapiens
Database: Enrichr library LINCS L1000 Chem Pert
Set type: genes differentially expressed after treatment with a drug or compound
Resource: https://clue.io/

Up-regulated or higher (72):
- NINL (ninein like)
- H2BC12 (H2B clustered histone 12)
- HBP1 (HMG-box transcription factor 1)
- NR4A2 (nuclear receptor subfamily 4 group A member 2)
- CCDC28A (coiled-coil domain containing 28A)
- ABCA1 (ATP binding cassette subfamily A member 1)
- CITED2 (Cbp/p300 interacting transactivator with ED-rich tail 2)
- SIK1 (salt inducible kinase 1)
- CHMP1B (charged multivesicular body protein 1B)
- CDK19 (cyclin dependent kinase 19)
- IRS2 (insulin receptor substrate 2)
- CFB (complement factor B)
- C6orf62 (chromosome 6 open reading frame 62)
- H2AC6 (H2A clustered histone 6)
- MAP3K5 (mitogen-activated protein kinase kinase kinase 5)
- CCNG2 (cyclin G2)
- NR2F6 (nuclear receptor subfamily 2 group F member 6)
- LGALS8 (galectin 8)
- SOX4 (SRY-box transcription factor 4)
- PERP (p53 apoptosis effector related to PMP22)
- GLUL (glutamate-ammonia ligase)
- SMAD4 (SMAD family member 4)
- SLC16A6 (solute carrier family 16 member 6)
- ERBB3 (erb-b2 receptor tyrosine kinase 3)
- SAT1 (spermidine/spermine N1-acetyltransferase 1)
- GRN (granulin precursor)
- CLEC2B (C-type lectin domain family 2 member B)
- H1-2 (H1.2 linker histone, cluster member)
- YPEL5 (yippee like 5)
- MT1G (metallothionein 1G)
- GSDMB (gasdermin B)
- NAV2 (neuron navigator 2)
- PAN2 (poly(A) specific ribonuclease subunit PAN2)
- MUC16 (mucin 16, cell surface associated)
- NBR1 (NBR1 autophagy cargo receptor)
- PSPH (phosphoserine phosphatase)
- SCG5 (secretogranin V)
- CPB1 (carboxypeptidase B1)
- ZIC1 (Zic family zinc finger 1)
- SLC38A2 (solute carrier family 38 member 2)
- MXI1 (MAX interactor 1, dimerization protein)
- SOS2 (SOS Ras/Rho guanine nucleotide exchange factor 2)
- H2BC5 (H2B clustered histone 5)
- STON1 (stonin 1)
- CP (ceruloplasmin)
- PIK3IP1 (phosphoinositide-3-kinase interacting protein 1)
- TSC22D3 (TSC22 domain family member 3)
- DAPK1 (death associated protein kinase 1)
- RAMP1 (receptor activity modifying protein 1)
- EVI2A (ecotropic viral integration site 2A)
- RNASE6 (ribonuclease A family member 6)
- CD14 (CD14 molecule)
- DUSP1 (dual specificity phosphatase 1)
- BCL6 (BCL6 transcription repressor)
- GREB1 (growth regulating estrogen receptor binding 1)
- TMEM123 (transmembrane protein 123)
- RNASE4 (ribonuclease A family member 4)
- TXNIP (thioredoxin interacting protein)
- SGK1 (serum/glucocorticoid regulated kinase 1)
- TGIF1 (TGFB induced factor homeobox 1)
- TOB1 (transducer of ERBB2, 1)
- HSD17B11 (hydroxysteroid 17-beta dehydrogenase 11)
- OXTR (oxytocin receptor)
- RGS1 (regulator of G protein signaling 1)
- MT1F (metallothionein 1F)
- RAB31 (RAB31, member RAS oncogene family)
- N4BP2L1 (NEDD4 binding protein 2 like 1)
- KLHDC2 (kelch domain containing 2)
- KLF9 (KLF transcription factor 9)
- SLC11A2 (solute carrier family 11 member 2)
- HECA (HECA ribonucleoprotein granule regulator)
- KLHL24 (kelch like family member 24)

Down-regulated or lower (67):
- DTL (denticleless E3 ubiquitin protein ligase adapter)
- HILPDA (hypoxia inducible lipid droplet associated)
- ATP1B1 (ATPase Na+/K+ transporting subunit beta 1)
- CCND1 (cyclin D1)
- S100A7 (S100 calcium binding protein A7)
- TFRC (transferrin receptor)
- SERPINE2 (serpin family E member 2)
- S100A8 (S100 calcium binding protein A8)
- GPI (glucose-6-phosphate isomerase)
- IFI27 (interferon alpha inducible protein 27)
- TUBB2A (tubulin beta 2A class IIa)
- AK4 (adenylate kinase 4)
- FLRT3 (fibronectin leucine rich transmembrane protein 3)
- RRM1 (ribonucleotide reductase catalytic subunit M1)
- ASCL1 (achaete-scute family bHLH transcription factor 1)
- CYB561 (cytochrome b561)
- SLPI (secretory leukocyte peptidase inhibitor)
- CDK4 (cyclin dependent kinase 4)
- CDC25A (cell division cycle 25A)
- CENPU (centromere protein U)
- MCM3 (minichromosome maintenance complex component 3)
- CD36 (CD36 molecule (CD36 blood group))
- MSMO1 (methylsterol monooxygenase 1)
- CHSY1 (chondroitin sulfate synthase 1)
- MRPL17 (mitochondrial ribosomal protein L17)
- SERPINB5 (serpin family B member 5)
- AP2B1 (adaptor related protein complex 2 subunit beta 1)
- NPM1 (nucleophosmin 1)
- MAGEA3 (MAGE family member A3)
- ALDOA (aldolase, fructose-bisphosphate A)
- TPM1 (tropomyosin 1)
- MAGEA6 (MAGE family member A6)
- PNP (purine nucleoside phosphorylase)
- GAL (galanin and GMAP prepropeptide)
- LTF (lactotransferrin)
- LIPG (lipase G, endothelial type)
- CYP27B1 (cytochrome P450 family 27 subfamily B member 1)
- BZW2 (basic leucine zipper and W2 domains 2)
- MCM6 (minichromosome maintenance complex component 6)
- CLIC5 (CLIC family member 5)
- MYBL2 (MYB proto-oncogene like 2)
- ALDH1A3 (aldehyde dehydrogenase 1 family member A3)
- HK2 (hexokinase 2)
- CSE1L (chromosome segregation 1 like)
- FABP4 (fatty acid binding protein 4)
- UAP1 (UDP-N-acetylglucosamine pyrophosphorylase 1)
- ZYX (zyxin)
- KRT19 (keratin 19)
- NUP205 (nucleoporin 205)
- PSMG1 (proteasome assembly chaperone 1)
- MALL (mal, T cell differentiation protein like)
- S100A2 (S100 calcium binding protein A2)
- PKM (pyruvate kinase M1/2)
- KRT14 (keratin 14)
- OLFM4 (olfactomedin 4)
- RBM34 (RNA binding motif protein 34)
- KRT6B (keratin 6B)
- JPT1 (Jupiter microtubule associated homolog 1)
- CDKN2A (cyclin dependent kinase inhibitor 2A)
- CRABP1 (cellular retinoic acid binding protein 1)
- KRT17 (keratin 17)
- MCM4 (minichromosome maintenance complex component 4)
- HBB (hemoglobin subunit beta)
- G0S2 (G0/G1 switch 2)
- TYMS (thymidylate synthetase)
- ANXA3 (annexin A3)
- PPARG (peroxisome proliferator activated receptor gamma)
